# CPC019 VCAP 6H-trichostatin a-10.0

Organism: Homo sapiens
Source: Enrichr library LINCS L1000 Chem Pert
Set type: genes differentially expressed after treatment with a drug or compound
Resource: https://clue.io/

Up-regulated or higher (137):
ABCA5, ABCD1, ABCG4, ACBD3, ACOX3, ACRV1, ADAMTSL2, ADH5, AGBL2, AGPAT1, AK2, AKAP9, AKR1C3, ALAD, ALAS1, ALDH18A1, ALDOB, ALMS1, ALOX15, AMT, AMZ2, ANKRA2, APIP, APOE, ARFGAP3,
ARID1A, ARL4C, ARNT, ASIC2, ASIP, ATP6V0A2, AURKA, BABAM2, BAP1, BASP1, BAX, BZW1, C11orf71, C14orf93, C1QB, C6orf120, C6orf62, CA12, CALU, CCDC144A, CCDC59, CCL18, CCNA1, CCR9, CCT8,
CD33, CDC14B, CDK1, CES2, CLSTN1, COG4, COL11A2, COL1A1, COPS7B, COPS8, COQ8A, CPNE6, CRAT, DAG1, DCHS2, DCLK1, DDX52, DGKE, DHRS12, DHX32, DMTN, DNAH3, DNASE1L3, DPT, EHMT1,
ELAVL4, ENPP1, EPB41L1, EPHA3, EPS8L1, ETAA1, F7, FAS, FKBP6, FLAD1, FST, GADD45A, GALC, GHR, GNAI3, GNAQ, GOLGA1, GSTM1, GTF2E2, GTSE1, HNF4G, HSPH1, IGFBP1, IKBKE, INPP1,
KIR3DL1, LAMA3, LAP3, MAP3K4, MAPKAPK5, MELK, MLLT11, MTERF3, NEU2, NFIB, NOP14-AS1, NOTCH1, NPM1, NUP188, P4HTM, PAX8, PLS1, PPIL2, PRCP, PTPRC, PTPRF, RAB3GAP2, RASA1, RETREG2, SLC2A6,
SLC35F6, SMG7-AS1, SPAG7, ST18, STK10, STUM, TEDC2, TLL2, TMEM97, URI1, ZNF586, ZNF593

Down-regulated or lower (102):
MARK1, RPL28, MTCL1, IGFALS, CCNC, PDE4DIP, FBLN2, GLRX2, REEP5, OXSM, ADRA1A, KNL1, CYP2A7P1, CLEC7A, NUP133, EIF4G1, JPT2, ING1, ARID5B, KLF9, CD52, AURKA, NOSIP, IL16, ZNF629,
CAMK2B, LYRM1, HILPDA, STAT5B, EPHA4, L1CAM, TALDO1, RFX5, HOXA7, TUBB6, GLRX3, DMAC2L, KRT19P2, ARNT, JCHAIN, ACTR5, DICER1, CROCC, ACTR2, ACVR1, GMDS, ATP2C1, CLCNKB, MTMR2, GPR161,
MYL9, RBM48, MYO1F, UBE3C, MPP3, LINC01565, NUP93, ASPN, CHML, DKK4, BPHL, HRH3, TRAPPC6A, EIF5A, CYP1A1, ACSBG1, NCK2, GGCX, ITSN1, P2RY13, ADD3, PIGV, BRD3OS, HSPG2, HUNK,
TCF20, ASGR1, KNG1, HSF4, INF2, VPS72, HUS1, CDV3, MOG, CCDC15, CACNA1I, HRC, IL17RC, SMNDC1, EVI2B, APEH, CDC14A, SPATA6, ZNF821, COMT, KARS1, DAXX, PRDM5, AKT1, SYDE1,
UMPS, CCL17
